Organism: Homo sapiens
Source: Enrichr library Kinase Perturbations from GEO
Set type: genes differentially expressed after knockdown, knockout, mutation or overexpression of the named gene
Resource: http://www.ncbi.nlm.nih.gov/geo/

Up-regulated or higher (300):
ACOT7, AGK, AHCYL2, AHSA1, ALPK3, ANXA4, APMAP, AQP7, ARMCX1, ARMCX3, ARPC1A, ARPC5L, ATP5F1A, ATP5PB, ATP7A, B3GALNT1, B4GALT5, BABAM2, BCKDK, BOLA1, BTRC, C6orf47, C9orf78, CANX, CCDC90B,
CCNYL1, CD96, CEP43, CHPT1, CMTM7, CNIH4, CNOT11, CNP, COMMD2, COPS2, COPZ1, COX17, COX18, COX5B, CRLF3, CSNK2A2, CSRNP2, CSTPP1, CTNNA1, CUEDC1, DCAF7, DCPH1, DDX39B, DDX42, DDX43,
DDX50, DHCR24, DHFR, DHRS3, DLG3, DLGAP4, DMAC2, DNAJB12, DNAJC7, DNMT3A, DPF2, DRG1, DUSP12, DUSP15, DYNLRB1, ECHDC1, EEF1AKMT1, EEF1E1, EFCAB11, EIF2B1, ELK4, ELL3, ELOVL6, ELP4, EMC7,
ERCC8, ETV5, EXOC6B, FAM149B1, FAM219B, FANCF, FBXO22, FEZ2, FIG4, FKBP4, FRMD5, FXR2, GARRE1, GLUD1, GOLGA8G, GOLGB1, GTF2A2, GTF2E1, GTF2H3, H3-3B, HADH, HAT1, HOXA3, HSD17B10, HSPA8,
IFNA1, IKBKG, IP6K2, ITSN2, KANSL1L, KCTD10, KCTD5, KIAA1191, KIF3C, KLF3, KRABD4, KRT33B, LAMTOR2, LNX1, LPCAT2, LPO, LRRC3B, LSM7, LZTS2, MACF1, MALT1, MAP2, MAP3K7, MAP4, MAPK1IP1L,
MAPK8IP1, MAPRE1, MATCAP1, MBIP, MCAT, METRNL, METTL14, METTL17, MEX3A, MIGA2, MRPL17, MRPS14, MRPS23, MRRF, MUS81, MYG1, MYNN, NCAPG2, NDUFA10, NDUFS4, NECAB3, NFU1, NGLY1, NIFK, NIT1,
NMT2, NODAL, NOP10, NPLOC4, NTHL1, NUAK2, NUP37, OPA3, OXCT1, PABPN1, PAFAH1B2, PAICS, PAIP2, PAK1, PALB2, PARK7, PARL, PARVG, PCP4, PDE6D, PDPR, PEBP1, PEX10, PHAX, PHC2,
PHF1, PHF14, PHIP, PIEZO2, PIGF, PIP4K2C, PITHD1, PJA1, PLA2G12A, PLXNA4, POLR2K, PPM1A, PPP2R2D, PPP4R2, PRELID3A, PRKCA, PRPF38B, PSEN1, PSMA1, PSMA2, PSMA4, PSMC1, PSMC5, PUF60, RAB11A,
RAB2B, RAB30, RBBP9, RBM15B, REC8, REXO2, RFX7, RHOBTB1, RIOK2, RNASEH1, RNF14, RPL26L1, RPL34, RPL41, RPS16, RPS24, RPS3, RPUSD4, RRP36, RTCB, RTN4IP1, RUVBL1, RXYLT1, SAMD13, SAMM50,
SCAF11, SCO2, SDHAF2, SEMA6D, SERBP1, SH3GLB1, SKP1, SLC25A12, SLC35B1, SLC4A1AP, SLU7, SMAD2, SNW1, SPCS2, SRD5A3, SRI, SRP72, SRSF3, SSB, SSX2IP, ST8SIA1, STAMBP, STX18, STX2, SYDE1,
SYNCRIP, SYP, TAF8, TBCK, TBPL1, TCEAL1, TERF2IP, TGOLN2, TGS1, THUMPD3-AS1, TIE1, TJAP1, TMEM161B, TMEM255A, TMTC4, TNFRSF9, TNFSF4, TNPO1, TONSL, TP53BP1, TPI1, TPM1, TRAK1, TRAPPC13, TRIM39,
TSC1, TSPAN3, TSPEAR, TTC1, TTPAL, TUT1, TXNL1, UBE2N, UBE3A, UQCRH, VCF2, VIM, VPS35, WAS, XRCC6, YBEY, YTHDF2, ZBTB46-AS1, ZMYND10, ZNF236, ZNF25, ZNF304, ZNF552, ZNF83, ZXDB

Down-regulated or lower (300):
RITA1, BAG4, BICD2, TMEM42, NIPSNAP3A, PPP1CC, TMEM263, AKAP8, DNAJC3, RPL10A, SLC8B1, SURF1, ZBED4, NCOR1, BPNT2, SDC4, BMP2K, DDX1, EPB41, ASXL1, LNX2, GLA, HLCS, HINT3, CTTNBP2NL,
PLEKHA1, MICU2, CHST12, RAP1B, CCPG1, MRPL51, RELA, DUS1L, CBY1, NAXD, MAPRE2, MED12, STUB1, HACE1, SRSF9, HSDL1, ABCG1, PDIA6, RND1, LETMD1, NDUFC1, TMEM185B, RAB8A, RNASE6, PDIA3,
GTPBP8, WDR45, XBP1, MAST3, PEX5, NCLN, CXXC1, INF2, SLC12A6, CETN3, PAAF1, SMUG1, RAP1A, GATAD2A, TVP23B, SNF8, TIMM10, RAP2C, KDELR2, EVI2B, HIKESHI, UBE2K, SPTSSA, STAU2, ALG9,
PIGH, FZR1, INTS3, GYPC, ANAPC5, ZDHHC16, MGA, NOTCH1, TOMM7, CGGBP1, DELE1, TRAF5, POP1, ITGA11, SAR1A, SURF4, CIPC, RPS9, ERMAP, ARID3A, ZNF35, ENDOG, TOMM40L, TRIM27, HELLS,
CDR2L, INPP5A, KIF15, FOXK2, FAM171A1, CREM, KRT17, PACC1, MRC2, HEATR5B, BRD10, GIN1, HEBP1, MSL1, FAM135A, CLPTM1L, NTN3, ERP29, PPP3CC, IL17D, UBA5, CSNK1E, ATG16L1, GPX8, PFDN1,
RPGRIP1L, WWP1, NDUFA6, CIAPIN1, TMEM59, STIM1, MALSU1, ACAT1, CLN5, FITM2, CFDP1, ARHGAP42, CLSPN, ECI1, BKGD, UCK2, ESAM, MORF4L2, MAN2A1, ACP2, TMA7, UBE2E3, SREK1, CHTOP, MCCC2,
CDYL, KGD4, PHKA1, SLC9A8, CHID1, FAS, SLTM, CDS2, SPCS3, RPSA, ZNF689, PALS1, LAPTM4A, NUBP2, EMC3, BCL9, TTC27, GPN3, PTPN9, GSTM3, ENOSF1, EMC8, BFAR, CDCA4, ILKAP,
SPIRE1, GOSR2, NCK2, NDUFAF3, PSMA7, TM7SF3, POFUT1, MTRF1, UNC50, CHST14, LOC100507577, NT5DC2, MFSD8, CCRL2, TM9SF4, DPY19L1, GPSM1, ISCA2, C19orf12, ATP5PO, SDF2L1, LANCL2, IFT46, EIF2B4, SLC25A51,
EPHB4, CPNE2, AIRIM, BAG5, PPIL1, LYSMD4, CAPN10-DT, EIF3D, HEXB, MPPE1, HEBP2, DBI, UBE2D4, MTRFR, P4HA2, CNOT6, RACGAP1, TMEM25, SLC30A7, LAGE3, CBR1, CPSF4, FASTKD3, SLC25A46, TRIAP1,
RPRD1B, TAOK2, WNK1, AGA, TMEM126B, NAT9, MLEC, COQ8A, DALRD3, LYSET, CZIB, CSPP1, YTHDF3, GDF9, INPP5K, CAMK2D, USP49, NUP54, LMAN2L, ABHD17C, PCTP, CD58, ARHGEF26, SYPL1, BCL6,
ICAM2, AP1G1, MRPS15, RNF166, TSPAN17, UBQLN2, FNDC3B, SOD1, TCF7, KCTD15, TXNDC11, ACSS1, UGCG, ZNF277, NDUFS8, CCDC107, WWP2, YARS1, RPS12, RPS11, CIAO2B, MOSPD1, TJP2, SLC35D2, BID,
NANS, PYROXD1, ARMC7, ICMT, LRP8, DEF8, MPST, CPXM2, PPIC, COL8A2, SETD7, SNU13, HPRT1, MTMR12, AK4, ARMH3, SIN3A, POLR3C, TRIP4, ITGB2-AS1, MKRN1, THRA, ACLY, RAPGEF1, GZMM

Set: FLT4_knockdown_103_GSE27869
Study: GSE27869
